Set: CRCGN017_MCF10A.TP53.M_24H:F02
Species: Homo sapiens
Database: Harmonizome dataset Carcinogenome Chemical Perturbation Carcinogenicity Signatures
Description: beta-carotene 17.0 um perturbation at 24 h in MCF10A.TP53.M (Carcinogenome)
Set type: small molecule perturbation
Association: gene-small molecule perturbation associations by differential expression of gene following small molecule perturbation
Measurement: gene expression by L1000 assay

Increased expression (18):
- SPAG4 (sperm associated antigen 4)
- HDGFL3 (HDGF like 3)
- RAC2 (Rac family small GTPase 2)
- ACAA1 (acetyl-CoA acyltransferase 1)
- NOL3 (nucleolar protein 3)
- SNCA (synuclein alpha)
- PRR7 (proline rich 7, synaptic)
- IKBKE (inhibitor of nuclear factor kappa B kinase subunit epsilon)
- PACSIN3 (protein kinase C and casein kinase substrate in neurons 3)
- NUCB2 (nucleobindin 2)
- ALX1 (ALX homeobox 1)
- BCKDK (branched chain keto acid dehydrogenase kinase)
- ARFGAP2 (ARF GTPase activating protein 2)
- LYN (LYN proto-oncogene, Src family tyrosine kinase)
- BZW2 (basic leucine zipper and W2 domains 2)
- SLC5A6 (solute carrier family 5 member 6)
- CTBP2 (C-terminal binding protein 2)
- ZNF26 (zinc finger protein 26)

Decreased expression (21):
- CAB39 (calcium binding protein 39)
- PCNA (proliferating cell nuclear antigen)
- HSPA8 (heat shock protein family A (Hsp70) member 8)
- KRT14 (keratin 14)
- ADI1 (acireductone dioxygenase 1)
- DYNLT3 (dynein light chain Tctex-type 3)
- RBM34 (RNA binding motif protein 34)
- SLC7A5 (solute carrier family 7 member 5)
- PSMG1 (proteasome assembly chaperone 1)
- EIF3H (eukaryotic translation initiation factor 3 subunit H)
- AATF (apoptosis antagonizing transcription factor)
- TNFRSF21 (TNF receptor superfamily member 21)
- CDS2 (CDP-diacylglycerol synthase 2)
- XPO7 (exportin 7)
- ATIC (5-aminoimidazole-4-carboxamide ribonucleotide formyltransferase/IMP cyclohydrolase)
- BMP2 (bone morphogenetic protein 2)
- CIAPIN1 (cytokine induced apoptosis inhibitor 1)
- STXBP1 (syntaxin binding protein 1)
- MKKS (MKKS centrosomal shuttling protein)
- KIZ (kizuna centrosomal protein)
- ZNF165 (zinc finger protein 165)
